E2F2_KD_GDS4094_447_mouse_Mammary tumors (Myc-induced)
Mus musculus (genes given as human orthologs), Harmonizome dataset GEO Signatures of Differentially Expressed Genes for Gene Perturbations

Study: GDS4094
Link: http://www.ncbi.nlm.nih.gov/geo/query/acc.cgi?acc=GDS4094
Set type: gene perturbation
Association: gene-gene associations by differential expression of gene A following perturbation of gene B
Measurement: gene expression by microarray

Increased expression (267):
AADAT, ABCB4, ABCC6, ADCY8, AGPAT3, AGT, ALDH1A1, ALPK2, ANAPC13, AP1M2, AP2A2, AP2M1, APOBEC2, APOD, APOF, AQP8, ARTN, ATP2A2, ATP5MC3, ATP5PB, ATP8A2, B3GALT2, B4GALNT2, B4GALT2, B4GALT5,
BACE1, BBOX1, BDNF, BLOC1S5, BRAP, BTN1A1, CAPZA3, CATSPERZ, CCL20, CD70, CDA, CHRNA2, CIAO2B, CIC, CLDN10, CNTNAP2, CPLX3, CPLX4, CRMP1, CSN2, CSTA, CXCL10, CXCL13, CYP27B1, CYTIP,
DDC, DDX4, DDX60, DMBT1, DMRT1, DNAJC13, DNASE2B, DOCK7, DPPA2, DRC5, DUSP26, E2F4, EDARADD, EFHD1, EIF2D, EIF3L, EIF4H, ELOF1, ENAM, ENOPH1, ENTPD2, EPB41L4A, EPHB4, EVA1C, EVX1,
EXOSC10, EYA4, FAM120B, FBXO15, FBXO45, FGF18, FIGN, FMOD, FNDC7, FOXG1, FOXN1, FRAT1, FUT9, GAPDH, GBP4, GBP6, GCLC, GFI1B, GKN2, GLI1, GNG13, GPHA2, GPN1, GRID1, GRIN2D,
GTF2A1L, GZMK, H2BC5, HDGF, HEY2, HMOX2, HOXA10, HOXC13, HOXD11, HP1BP3, HS6ST1, HTT, IDO1, IFI44, IFIT1B, IFIT2, IFIT3, IKZF2, IL12A, IL5, IRGM, KCNK4, KIF1B, KIT, KPTN,
KRT75, KYNU, LARP4B, LIN28A, LMX1A, LRRN1, LSM12, LYVE1, MAGT1, MAP1S, MATR3, MED20, MEIS2, MET, MMP1, MRM1, MS4A10, MST1R, MUC20, MYMK, NACA, NANOG, NAT2, NCF4, NDUFC2,
NFYC, NGF, NKTR, NPR1, NR1H4, NSG2, NTNG1, OBP2B, OMD, OR51B2, PARVB, PCDHA11, PCDHB7, PDE6C, PGK2, PHF20, PIAS4, PIGK, PIK3R1, PIP4K2A, PIP5K1B, PITRM1, PKP3, POU2F3, PPP1R1B,
PPT2, PRSS16, PSMB8, RAB11B, RAI1, RAP1B, RAP2A, RASD2, RBM47, RDM1, REST, RLN1, RP2, RPL26, RPL38, RPS17, RTN4IP1, SACK1F, SART1, SASH3, SATB1, SCPEP1, SIGMAR1, SLC15A5, SLC20A2,
SLC22A24, SLC23A1, SLC26A7, SLC41A3, SLC44A4, SLC46A2, SLC5A5, SLC5A7, SNAPIN, SOCS1, SOS2, SOWAHA, SPP2, SRPK1, SRSF9, SST, STAM, STK26, SUCNR1, SULT1B1, SVOP, SYT7, TAF11, TAL1, TBCE,
TBR1, TBX1, TBX15, TDRD3, TEX10, TFPI, THRA, TMED3, TMEFF1, TMOD2, TMOD4, TMPRSS13, TMPRSS15, TRAT1, TRIM41, TTLL3, TUBA3E, TXK, TXLNG, TXNDC8, UBE2D2, UGT2B28, UGT8, USE1, USP10,
USP18, USP9Y, VEGFD, VPREB1, VSTM2A, VTI1A, WNT2, WNT2B, WNT7A, ZBP1, ZBTB1, ZBTB16, ZCCHC8, ZFP14, ZFTRAF1, ZIC3, ZNF410

Decreased expression (211):
ABCA1 ABCD2 ACP6 ACSM1 ADAM11 ADGRL1 AEN AIM2 ALAS1 ALDH16A1 ALX3 ANKFY1 ANKRA2 ANO1 AP1G1 APPL1 APPL2 AQP3 ARAF AREG ARPC1A ATF6B ATXN7L1 AVP AZI2
B4GALT7 BMP6 BPIFA2 BPIFB1 CACNA1E CASP14 CAST CCDC191 CCDC70 CCL3L3 CDH2 CDKN2B CDO1 CDR2 CEP68 CHI3L1 CHMP4B CHPF2 CIAO2A CIDEA CLDN11 CNEP1R1 COMP CORIN COX7A2
CPA2 CPEB2 CPTP CPZ CRABP2 CRISP2 CRYBA4 CST5 CST6 CST9L CTSW CXCR2 CYP4F8 DACH2 DIP2B DMP1 DNAJC18 DYRK1A EHD2 ELOVL2 EN1 EPB41L3 EPS8L1 EREG FAM131A
FAM131B FAM89A FGF1 FGG FGL1 GADD45A GAMT GAPDHS GFM1 GLRA1 GLYR1 GOLGA3 GPR155 GRWD1 GYS2 GZMH HAX1 HDAC9 HECTD1 HHEX HUWE1 IBSP IDH3B IDS IFNG
IGFBP5 IPO4 ITIH4 KIF1C KLK6 KLK7 KRT19 KRTAP3-1 LCN2 LHX2 LMNA LMO2 LSM14A MAFF MAST1 MED28 MIEN1 MKRN3 MLLT1 MMP9 MMS19 MOV10L1 MRPS16 NANS NEU1
NKIRAS2 NLRP3 NMBR NOP10 NPFFR2 NR1I2 NRBF2 NRCAM NUDT6 OIT3 P2RY1 PACRGL PCDHB12 PCF11 PDGFD PIK3C3 PIP4K2B PNKP POLD4 PON1 PPARA PPIF PPP1R37 PPP1R7 PREB
PRELID3B PRUNE1 PTPRT PXMP4 RAB3D RARB RBL2 RDH14 REXO1 RFWD3 RHOC RING1 RPL13A RPL18 RPL4 RPRM RPS14 RPS23 RSPH1 RXRG SCIN SCN3A SELENOF SELENOT SERPINB7
SERPINC1 SHANK3 SLC19A2 SLC25A11 SLC25A3 SLC26A8 SLC27A2 SLC7A9 SMPDL3A SNAPC3 SNX2 SPRR3 SRSF3 SSR1 STK11 TAF6L TARS2 TAS2R1 TFF2 TGFBR3 THNSL1 TINAG TLCD4 TMED8 TMEM41B
TMEM9B TMUB1 TRAM1L1 TREML1 TRIB2 UCP1 UTP11 VGLL1 WDPCP ZDHHC6 ZNF778
